MOV10
Homo sapiens, CM4AI KOLF21J CRISPRi Gene Perturbation Atlas, Harmonizome

Up-regulated genes (298):
IRX1, CACNA2D4, LARP4, ZNF649, GPR62, UBFD1, OR2AG1, DPF3, POPDC2, PFN4, LRRC32, KLHL7, FXYD2, ACSL5, EIF4G3, GRIN3B, MIA, IL22RA1, LY6H, FBXL22, PCDHGA2, MDGA1, TNN, WNT16, TSPAN32,
IL17B, KLHL42, ANKRD40, DEUP1, TMEM169, NUGGC, PBOV1, AKR1D1, BMX, INSC, XCL1, RAB27B, OTOP1, RNF38, ZNF541, HAL, JMJD1C, CEP128, TXNDC5, CAMK2B, CALCA, SERPINE3, NRSN1, PHACTR4, MAP6D1,
RNF227, SERINC4, CYP2J2, RAB2B, TMEM184A, GOLGA6D, GOLT1B, GRID2IP, ZNF718, ARHGEF7, CATIP, C1orf105, ELAVL2, SPTY2D1, TMEM187, PROB1, RSPH6A, CCDC14, LRRIQ3, ABRA, NRIP3, CLEC2B, COX8C, GDF9, MED13,
CIMIP7, ARHGAP19, TNMD, MIER2, ITGA10, PNN, VPS13B, ZC3H13, MS4A4E, CNNM3, CELF3, CHST5, CNDP1, KCNN2, GAB1, GBP6, RND3, CD70, IFIT1B, HTR6, BCL2L14, KLK7, DNASE2B, OOSP1, PLA1A,
CARD6, MEP1B, LRRC45, MRGPRX3, ARHGAP30, ACVRL1, DCST1, MOSPD2, SVOP, PKN1, ADAM2, SCIN, FLRT3, NCF2, SIRAL2, SMTNL1, HDIP1, DSG1, CHRM1, PPEF2, GPR37L1, PCDH19, INHBC, IFT70B, AHRR,
SLC7A14, ANKRD55, SPRN, LOC102723564, FREM3, BHLHE40, FRK, SMG7, PI15, NFX1, TEX46, PNLDC1, MPL, INTS14, FRMPD2, RSPH10B2, CFAP97D2, SLC10A5, ZNF593OS, FSD2, CALHM1, PCDHGA8, SLIT2, TMPRSS11F, LIX1,
C10orf105, SMKR1, CD8A, GATA3, FBXO32, POU2AF1, ROPN1L, PLXDC1, H1-8, ZNF429, FAT2, ASB4, CTIF, GGT5, TTC22, TTC39B, NUTM2D, DNAH5, SPATA31H1, CXCL2, ADGRG1, UNC13C, BUD23, TBC1D31, GPRC6A,
CEACAM1, DPEP2, HRG, FXYD1, SH3GLB1, ANO6, ZNF75A, PCP4L1, TMEM238L, FLNB, PRPS1, TCERG1, NMBR, POC1B-DUSP6, HTR3B, KCTD3, OCM, IZUMO3, ZFC3H1, P3H4, C8orf90, ADCY10, HS2ST1, DLX4, PGCKA1,
GRID2, POLR1H, SLC26A11, ILF3, ZFP36L2, ZFP69B, SKAP1, NUTM2F, ANKRD30B, DOK3, PRXL2C, G6PC1, DUSP10, USP14, PLCXD3, PTPN7, UTP6, OR2L2, TMEM225, CLEC4G, PUDP, PXT1, AGO4, PAK1IP1, SLC30A7,
PCDHA6, ZNF441, B3GAT1, ZBTB49, RNF113B, OPTC, DGAT2L6, TYR, GNG13, HLA-G, EVI2A, RHOXF1, CACNA1S, NUBPL, CLCNKA, CXCL13, PNMA8C, ZNF575, ISM2, DNAI7, ARMH1, BMP8B, LTB4R2, GPR26, HIC1,
ARID4B, HSPA1B, OR10AG1, NIPAL1, LMBRD1, SHC2, POMC, LILRB3, FSHR, TTC1, S100G, LRRC55, SEC63, ALDH8A1, PDE7A, BARHL1, ZNF99, MAP6, MAGED4, SMIM38, FAM222A, SPDYE6, SMYD1, HBA1, KCNJ3,
TNFRSF19, NHLH1, ARID2, APOH, CHL1, TNFSF10, HLA-B, CASP2, SLC22A9, PRB1, UBN2, MAP3K19, DIRAS2, ZMYND12, TNFRSF13B, RHOXF2, FMO1, CSRNP1, IGLON5, PCDHGB2, RFPL2, FOXJ2, BTBD16
